Organism: Rattus norvegicus
Source: Enrichr library TG GATES 2020
Set type: genes differentially expressed in rat or human cells and tissues after a compound
Resource: https://toxico.nibiohn.go.jp/english/

Genes (1265):
Bccip, Tom1l2, Cxhxorf38, Gadl1, Epb41, Ipp, Nsmce3, Rffl, Gsta3, Raf1, Wdr12, Smim22, Tbl3, Eif3g, Rcc1l, Akap5, Trmt10c, Aplp2, Zpr1, Hdgf, Clip2, Slc27a5, Srfbp1, Eif6, Hace1,
Polb, Nedd9, Psmd13, Gpn2, Rnf169, Smim24, Dnajb2, Bud23, Zfp697, Zfp385b, Asb13, Uri1, Abcf1, C1qbp, LOC501038, Yars1, Fam98a, Ctps1, Fn3k, Lyar, Smg5, Ly6e, Grwd1, Ctu2, Nup93,
Eef1akmt2, Rtn4, Rad1, Irf7, Jagn1, Gtf2f1, Ubxn8, U2af1, Bbs5, Dhx30, Utp25, Srsf2, Zmym1, Usp14, Macrod2, Bmf, Ttc27, Wasf1, Cisd2, Col18a1, Sdad1, Taf1, Ptpro, Asf1a, Cxcl12,
Ruvbl1, LOC100912041, Nop58, Rnd2, Cblb, Ube3a, Polr1g, Cpsf2, Ifrd1, Nr2c2ap, Zfyve21, Nherf1, Sorl1, Pinx1, Rnf170, Tcp1, Sanbr, Ntmt1, Tmem33, Exosc4, Eif3b, Timm9, Psmd11, Arhgap4, Riox2,
Cxxc5, Plekha6, Tnfrsf1b, Cpsf6, Fam114a1, Gtf2f2, Rad17, Naa10, GM50478, Sfxn5, Creb3, Dcn, Por, Zrsr2-ps1, Rad23b, Cep76, Slc16a1, Colgalt1, Cyp26b1, Cgrrf1, Tgif1, Gmps, Fasn, Mtmr7, Hspa14,
Ube2o, Bag2, Bambi, Serbp1, Igtp, LOC100909491, Rrp1, Homer1, Heatr3, Acsl3, Pus3, Crls1, Wdr43, Agfg1, Tnfrsf1a, Wdr74, Lgsn, Nr5a2, Nfil3, Hoga1, Dus4l, Aldh1a1, Bclaf3, Rpp40, Rpf2,
Tmem209, Stoml2, Pprc1, Trmt10a, Slc46a1, Cstf2, Mbnl2, Hsp90ab1, Lcmt2, Afg3l2, Zeb2, Fbxo30, Cinp, Nsfl1c, Otud4, Psmc6, Utp3, Zfp703, Tsc22d2, Neu2, U2af1l4, Nup205, Slc1a3, Stk40, Txnrd1,
Nup153, Snrpa1, Exosc7, Dennd1b, Cyp2d4, Polr2c, Ttc1, Iws1, Fnip1, Abcc9, Ca2, Nup43, Utp14a, Il15, Osgin1, Dnajc30, Idi1, Larp1, Tmed1, Utp4, Cstf3, Adpgk, Hlcs, Alg12, Polr1e,
Mios, Xtbd1, L3mbtl2, Lurap1l, Gtf2h1, Irgm2, Ahctf1, Noc2l, Ap1s3, Timm29, Ier3, Kat2a, Psmd4, Wdr46, Ruvbl2, Wnk1, Fam174c, Ptgis, Trub1, Snrpd1, Tasor2, Gemin6, Mab21l3, Spsb1, Cyp4b1,
Scnm1, Prxl2a, Snrpf, Mcf2l, Trmt1, Ube2f, Siral2, Nop9, Lratd2, Tuba4a, C7h8orf82, Rnf151, Parp16, Mrpl50, Tasp1, Slc25a23, Gmfb, Fgfr1op2, Polr3e, Slc4a7, Cd99l2, Lmbr1, Sc5d, Hycc2, Polr3g,
Nrep, Irf6, Lysmd2, Pacsin2, Gna12, Tnrc6a, Hacd3, Cidec, Fam117b, Tdrd3, Snx10, Paqr7, Rrp1b, Prmt7, Zfp655, Nap1l1, Nifk, Anapc2, L2hgdh, Ddx52, Ugt2b7, Psmd6, Tbce, Eif2b1, Coq8a,
Arih1, Plcxd2, Gulo, Pigy, C5h1orf210, Ipo11, Eif2s2, Tfap4, Gucy1b2, Utp15, Sebox, Dlgap1, Mycl, Mxi1, Foxp1, Dohh, Eepd1, Ireb2, Apol7a, Parp14, Nostrin, Pak1ip1, Tars3, Eprs1, Psma1,
Ccdc93, Cish, Srsf6, Golm1, Znhit2, Nol11, Dhx9, Adrm1, Sgf29, Ppfibp2, Rhbdd1, S1pr1, Galnt2, Vcf2, Faap20, Mrps18b, Dcun1d5, Pwp2, LOC102551991, Tfb1m, Lima1, Phldb2, Tcea3, B3galt6, Ano9,
Pacrgl, Nek6, Anxa7, Chchd6, Elovl6, Wwc3, Dlg3, Prmt5, Ppid, Mafb, Rbm34, Psma2, Rap2c, Mgat4b, Avpr1a, Exosc5, Tpr, Nsun5, Nufip2, Thrsp, Tmem185b, Sqstm1, Rangap1, Txnl1, Mphosph10,
Ifrd2, AMD2, Cgnl1, Cyp17a1, Rtn4rl1, Cwc22, Nfe2, Cavin3, Exosc8, Wdr3, Bbs2, Polr3d, Dnm1l, Pfdn2, Eif1a, Tbc1d31, Ddx54, Dtd1, Tamm41, Tnfaip8l1, Stip1, Abcb1a, Pla2g15, Ipo7, BCL2A1A,
Gnat1, Mgst2, Frat2, Tatdn2, Pbdc1, Rec114, Anp32b, Bcs1l, Ldlr, Mgme1, LOC100913005, Preb, Ddx51, Prex1, Sipa1l2, Exosc1, Bag3, C10h17orf58, Mrm3, Trmt10b, Nxt1, Ndufaf1, Shcbp1, Rrp12, Tars1,
Lgals2, Jam2, Abcc2, Pklr, Ddx31, Dimt1, Nip7, Zfand5, Trmt2a, Qtrt1, Acss2, Cldn10, Lgals8, Cyp27a1, LOC102552369, Rrp8, Zranb2, Hectd2, Naa15, Zcchc10, Plvap, Aven, Prkci, Pnpla3, Aqp8,
Eef1e1, Snrpa, Gemin4, Eif2s1, Pisd, Rbm17, Phf5a, H6pd, Pparg, Ghitm, Hsd17b7, Thnsl1, Ptges3, Ak4, Kpna4, Orc5, Ptrh2, Snrpb, Hirip3, Slc37a4, Ywhag, Sash1, Zfp420, Afg2a, Dnajc2,
Mrps2, Chd9, Lpin1, E2f6, Riox1, Mafg, Mettl16, Nop2, Pus1, Dnajb1, Ube2v2, Fmo4, Flot1, Sowahb, Znhit6, Zfp90, Mmachc, Aimp1, LOC100361067, Zdhhc7, Cxcr5, Aldh5a1, Tmt1b, Asns, Eif3c,
Nat8f5, Psmc4, Aldoa, Dusp1, Pfdn6, Hes1, Cds2, Gtf3a, Tacc2, Glrx3, Elp6, Nqo1, Znrd2, Dpy19l3, Ndufaf4, Katna1, Aptx, Rnps1, Alkbh1, Bloc1s2, Nop16, Mrpl12, Mrpl47, Aco2, Bnip3,
Dnajc24, Psip1, Rhobtb3, Akap1, Nopchap1, Cdc27, Rars1, Tefm, Pcgf6, Lrig1, Ankrd49, Riok2, Actl6a, Plpp3, Naa25, Nmd3, Mbnl3, Kti12, Emc6, Sorbs3, Cacybp, Prmt2ip, St6galnac4, Cyyr1, Fastkd5,
MEMO1P1, Cmss1, Zfp764l1, Ddx1, Maff, G3bp1, Bfar, Polr1f, Trmt6, Bmp6, Dars1, Slc25a28, Gars1, Akr7a3, Ss18, Uspl1, Cct5, Ipo4, Slc30a1, Fbxl17l1, Bzw2, Slc12a2, Med7, Ranbp2, Cyfip2,
Mrps30, Zan, Rrp7a, Tead1, Hnrnpr, Eif2b5, Tgs1, Xpot, Cacnb2, Nob1, Clock, Rbfox2, Polr2m, Rnf139, Msrb3, Ppp2ca, St6gal1, EIF3J1, Apex1, Nars1, Adra1b, Dcaf8, Pdp1, Timm8a1, Fabp5,
Riok1, Cers6, Zfand2a, Aimp2, Nudcd1, Keap1, Lims2, Papss2, Sez6, Akap11, Phlda3, Rrp15, Igfals, Aacs, Ubiad1, Dnajb4, Kctd20, Cutc, Slc1a4, Mtrf1, Fdx2, Nhlrc2, Rai14, Nsun2, Ppm1g,
LOC102547700, Pnpt1, Thg1l, Rab6a, Tsr1, Ccdc25, Hhex, Ptpn21, Utp20, Zfp612, Mro, Slco2a1, Nmnat3, Adgrv1, Ubfd1, Psph, Gar1, LOC100909675, Tle2, Zfp207, Eif2a, Hspb8, Abcc4, Ddx18, Acsl1,
Mlec, Mettl2a, Mvd, Rab40b, Ipo5, Slc13a3, Magohb, Btaf1, Ppa1, Snapc5, Ahsa1, Dedd2, Fgf21, Acat2, Rbm19, Atp5if1, Slc46a3, Tsen2, Mylk, Slc7a11, Ddx28, Impdh2, Bckdk, Hnrnpu, Slc6a9,
B3gnt2, Oas1a, Kctd2, Rnf4, Smn1, Tfb2m, Stat2, Hsph1, Slc39a6, Klhl6, Ciapin1, Igsf11, Acot4, Pls3, Tnfrsf12a, Cct6a, Smim1, Wdr75, Sars1, Ptprs, TRIM34B, Dnajc12, Hgh1, Tmcc1, Ercc6,
Ptcd3, Ddx10, Nat10, Mrpl24, Drgx, Tomm20, Ctdspl, Nle1, Rpa1, Erh, Gnl2, Pdcd11, Pno1, Mx2, Thoc1, Hccs, Trmt61a, Pde6g, Zc3h8, Rmp24, Ppil3, Mars1, CCL27A, Vegfc, Elovl2,
Ppp2r3c, Pip4p2, Adsl, Zfp467, Xpo4, Gadd45b, Nme6, Urb1, Pmvk, Trib3, Adamts7, Zbtb35, Cxadr, Hdhd2, Cryl1, Xrcc5, Gfra3, Edc3, Ip6k2, Aldh1l1, Kctd5, Timm17a, Mapk1, Tmem62, Eif4e2,
Ubxn4, Gpr158, H19, Bcl3, Utp6, Tex10, Macir, Hnrnpd, Lss, Eif3a, Slc35e3, Smim26, Timm21, Luc7l1, Nkiras1, Dnajc21, Fdft1, Trim37, Timcc, Gtpbp4, Tsen15, Pspc1, Mdm2, Slc66a1, Atp6v0e2,
Tfam, Psat1, Mdn1, Gpatch4, Psmd5, Polr1b, Prodh2, Mrpl38, Uchl3, Leo1, Spink1, Mak16, Htatip2, Nsdhl, Akap8l, Slc19a2, Psmd1, Gart, Tti2, LOC100910973, Rassf6, Tbrg4, Senp2, Fdps, Zfp385a,
Thop1, Srpk1, Yipf2, Khnyn, Timm10b, Psma5, Slc17a3, Mfhas1, Sqle, Irs2, Steap3, Pdrg1, Acaca, Ppan, Hspe1, Fkbp1a, Nup54, Zzz3, Ddx39a, Smyd5, Evi5, Dkc1, Utp18, Clec4a3, Rrp9,
Tgfa, Rnf217, Unc5cl, Tsku, Bcat2, Setd7, Sema6a, Umps, Ppcs, Setd4, Prps2, Abce1, Pdcl3, CGCT, Aff1, Stbd1, Imp3, Adgrl1, Frk, Pigp, Acsm5, Them4, Slc48a1, Eef1d, Spryd4,
Atp6v1g1, Map2k6, Fubp1, Tomm5, Atf5, H2-q7-ps1, Chn2, Insig1, Usp2, Nif3l1, Gnl3, Tubb3, Tbc1d15, Nop56, Cyp2j3, Nolc1, Abtb3, Bub3, Taf11l1, Tcf19, Gtpbp10, Ints2, Rcan2, Mtss1, Prelid3b,
Vill, Etnk2, Znhit3, Cltb, Taf1d, Tle1, Ndc1, Wbp1l, Edil3, Kxd1, Serpina7, Mtpap, Gch1, DYNLT1A, Vgll4, Cdk8, Fam98b-ps1, Tmem41a, Ypel3, Dph5, Med21, Tap1, Slfn3, Trit1, Gjb2,
Sesn1, Bcap29, Atrn, Rcc2, Srxn1, Btg1, Esf1, Aldh1a7, Akr1b15, Ugdh, Bola3, Nrg1, TMEM167, Ak6, Dcaf11, Nectin2, Lrat, Foxo3, Mybl1, Hmgcs1, Slc41a2, Usp10, Noc4l, Baz1a, Tubb4b,
Pank3, Smarca2, Angel2, Trim27, Polr1a, Elac2, Vps26a, Cdr2, Eif3d, Klf6, Klf12, Amigo1, Anapc16, Mettl13, Lrp5, B4galnt1, Exosc2, Nutf2, Ftsj3, Sh2d4a, Mocs2, Tmem218, Alyref, Nfkbiz, Mal2,
Tut4, Galm, Ube2n, Klhl21, Nup35, Efhd1, Rae1, Lmcd1, Ufd1, Fbxl5, Krr1, Hars1, Psmd7, Tmcc3, Ehbp1, Cgref1, Cd47, Gin1, Zfp622, Apcdd1, Ubqln1, Pold2, Atad3a, LOC102555400, Carhsp1,
Phtf2, Tmem147, Cyp51, Srsf1, Lpcat3, Psmd3, Poteml2, Ppp2r1a, Rpl7l1, Hmox1, LOC100911806, Dbr1, Foxn3, Mims2, Rrs1, Gss, Gpat4, Eif2b3, Phf6, Mybbp1a, Bcar1, Tcerg1, Rars2, Nup155, Cct4,
Abitram, Syncrip, Eif4ebp1, Bop1, Snx16, Napsa, Nufip1, Mogs, Nup85, Rnf141, Rif1, Sbno1, Oaf, P2rx7, Peli2, Prdx6-ps2, Zfp568, Mknk2, Ybx3, Sptan1, Xpo1, Hdac11, Acyp1, Pfdn4, Creg1,
Mrpl49, Nucleolin, TCPM1, Zwint, Slc30a7, Abca1, Cpox, Swsap1, Per3, Pmm2, Prps1, Zfp639, Ifit1, Ehhadh, Ralgapa1, Iars1, Tmem97, Ankrd46, Ythdf2, Mphosph6, Crebrf, Mrpl19, Psmc1, Parp9, Otud6b,
Smarca4, Sema4g, Sbspon, Scaf11, Usf2, Slc7a1, Farsb, Sfpq, Riok3, Fat1, Atxn7l1, Gclc, Thumpd3, Msmo1, Ctdsp2, Slco1a4, Nup58, Gstm4, Slc25a48, Gtf3c4, Prmt3, Mtap, Cox19, Cbll1, Insig2,
Mcpt1, Poglut1, Nt5c3b, Ggct, Txnip, Ddx56, Rexo2, Cybb, Gsr, Hmgcr, Tbx3, Hacd1, Psmc5, Arih2, Fads1, Ncbp1, Ammecr1l, Cenpv, Ltv1, Klc4, Chpf2, Tubb2a, Psmc3, SUPT16, LOC100912002,
Emg1, Tut1, Zfas1, Cxcl14, Yrdc, Sec14l2, Api5, Arpp19, Ptgr1, Pi4k2b, Pkp2, Rab5if, St3gal5, Stard4, Rb1, Tfe3, Zfp664, Nol9, LOC100910237, Mettl3, Smarcc1, Reps2, E2f5, Eaf1, Pop7,
Ash2l, Acmsd, Kiaa1191, Ddx21, Pus7l, C2cd2l, Tgfbi, Irak1, Snap29, Dmgdh, Psmg2, Mrps34, Ccng2, Mat2a, Fem1c, Odc1, Pvr, Id2, Atf1, Lepr, Fam32a, Inhba, Gstp1, Mocs1, Mvk,
Tsc22d1, Pcsk9, Rhobtb1, Pdxp, Hsf1, Eif3l, Hspa1a, Hnrnpf, Nt5e, Psma4, Erg28, Cebpz, Jmjd6, Magi3, Gas5, Zfp593, Ephx1, Coa7, Fmo1, Ctf1, Eef2k, Ppp4r3a, Kiaa0232, Veph1, Nol12,
Ugt2b1, Taf4b, Ttc36, Rangrf, Nthl1, LOC102552343, Hnrnpa1, Gabarapl1, Rarb, Ssbp1, Tgm1, Pcp4l1, Yars2, Prpf38a, Slfn2, Coa5, Nploc4, Gstcd, Mcts2, Mrpl17, Josd1, Abhd11, Ddx27, Ptprn, Polr1c,
Pes1, Entpd5, Coq10a, Zc3h15, Tor1aip2, Slc3a2, Cct2, Bri3, Mgam, Ppp2cb, Ssbp3, Atosa, Manba, Pafah1b2, Clybl, Cct3, Lyrm2, Uggt1, Ppat, Sdr39u1, Plaa, Pgam5, Cyp7a1, Mcrip2, Smim11,
Nr1i3, Gnai3, Mix23, Heatr1, Metap1d, Psmd14, Glrx2, Smoc1, Rnmt, Gpatch11, Tma16, Ecpas, Eif1ax, Slc25a36, Fads2, Sulf2, Acly, Mrto4, Brix1, Chordc1, Fastkd2, Ddx39b, Usp18, Pdia5, Nol8,
Fkbp11, Ccdc86, Hes6, Gclm, Angptl2, Tppp, Aatf, Tradd, Nudcd2, Cct8, Lpin2, Ddx49, Ddb2, RT1-S3, Nop14, Psmd12, Pa2g4, Kat14, Ttpal, Mmgt2, Dnph1, Spryd7, RT1-Db1, Ube2k, Slc35b4,
Snrpd3, Tm2d3, Krt18, Creld1, Cmip, Me1, Shq1, Pabpc1l2a, Bysl, Cited2, Wdr89, Trim65, Ankrd24, Ptprb, Timm22

Set: 9hr butylated hydroxyanisole
